# tanespimycin-6184

Organism: Homo sapiens
Source: Harmonizome dataset CMAP Signatures of Differentially Expressed Genes for Small Molecules
Set type: small molecule perturbation
Association: gene-small molecule associations by differential expression of gene following small molecule perturbation
Measurement: gene expression by microarray

Increased expression (100):
- TRANK1 (tetratricopeptide repeat and ankyrin repeat containing 1)
- STIP1 (stress induced phosphoprotein 1)
- CREM (cAMP responsive element modulator)
- GAMT (guanidinoacetate N-methyltransferase)
- KLK6 (kallikrein related peptidase 6)
- C8B (complement C8 beta chain)
- SIRPB1 (signal regulatory protein beta 1)
- PDE8B (phosphodiesterase 8B)
- BAG3 (BAG cochaperone 3)
- ACAN (aggrecan)
- P4HA2 (prolyl 4-hydroxylase subunit alpha 2)
- CRYZ (crystallin zeta)
- MNMIP1 (manchette microtubule inner protein 1)
- ABCA3 (ATP binding cassette subfamily A member 3)
- SLC34A2 (solute carrier family 34 member 2)
- SEZ6L (seizure related 6 homolog like)
- CHORDC1 (cysteine and histidine rich domain containing 1)
- PPID (peptidylprolyl isomerase D)
- HSPA2 (heat shock protein family A (Hsp70) member 2)
- AHSA1 (activator of HSP90 ATPase activity 1)
- MAU2 (MAU2 sister chromatid cohesion factor)
- BAIAP2 (BAR/IMD domain containing adaptor protein 2)
- COL4A2 (collagen type IV alpha 2 chain)
- SIPA1L1 (signal induced proliferation associated 1 like 1)
- HSPB1 (heat shock protein family B (small) member 1)
- SAMD4A (sterile alpha motif domain containing 4A)
- MBNL2 (muscleblind like splicing regulator 2)
- IQSEC1 (IQ motif and Sec7 domain ArfGEF 1)
- FAM107A (family with sequence similarity 107 member A)
- TNKS (tankyrase)
- ANXA6 (annexin A6)
- DIAPH2 (diaphanous related formin 2)
- DNAJA4 (DnaJ heat shock protein family (Hsp40) member A4)
- MBOAT2 (membrane bound glycerophospholipid O-acyltransferase 2)
- STATH (statherin)
- ELP6 (elongator acetyltransferase complex subunit 6)
- EWSR1 (EWS RNA binding protein 1)
- SLC17A7 (solute carrier family 17 member 7)
- HRH1 (histamine receptor H1)
- SERHL2 (serine hydrolase like 2)
- GEM (GTP binding protein overexpressed in skeletal muscle)
- FKBP4 (FKBP prolyl isomerase 4)
- MED25 (mediator complex subunit 25)
- PRKACB (protein kinase cAMP-activated catalytic subunit beta)
- COL2A1 (collagen type II alpha 1 chain)
- CDK19 (cyclin dependent kinase 19)
- ADAMTS7 (ADAM metallopeptidase with thrombospondin type 1 motif 7)
- KLHL35 (kelch like family member 35)
- ZNF639 (zinc finger protein 639)
- SLC35D2 (solute carrier family 35 member D2)
- GNL3LP1 (G protein nucleolar 3 like pseudogene 1)
- SERPINH1 (serpin family H member 1)
- PDE4B (phosphodiesterase 4B)
- PRKAA2 (protein kinase AMP-activated catalytic subunit alpha 2)
- SPATS2L (spermatogenesis associated serine rich 2 like)
- CCL22 (C-C motif chemokine ligand 22)
- CCNG2 (cyclin G2)
- FAS (Fas cell surface death receptor)
- SPTA1 (spectrin alpha, erythrocytic 1)
- MRC2 (mannose receptor C-type 2)
- NR4A2 (nuclear receptor subfamily 4 group A member 2)
- FCAR (Fc alpha receptor)
- ZBTB38 (zinc finger and BTB domain containing 38)
- ZMYND8 (zinc finger MYND-type containing 8)
- SORBS3 (sorbin and SH3 domain containing 3)
- DNAJA1 (DnaJ heat shock protein family (Hsp40) member A1)
- SMIM14 (small integral membrane protein 14)
- JMJD6 (jumonji domain containing 6, arginine demethylase and lysine hydroxylase)
- SFTPB (surfactant protein B)
- DNAJB1 (DnaJ heat shock protein family (Hsp40) member B1)
- MST1L (macrophage stimulating 1 like (pseudogene))
- HSPA4L (heat shock protein family A (Hsp70) member 4 like)
- COL9A2 (collagen type IX alpha 2 chain)
- DGKG (diacylglycerol kinase gamma)
- BLTP1 (bridge-like lipid transfer protein family member 1)
- GSK3A (glycogen synthase kinase 3 alpha)
- CAT (catalase)
- SNAP23 (synaptosome associated protein 23)
- CEP41 (centrosomal protein 41)
- CAP2 (cyclase associated actin cytoskeleton regulatory protein 2)
- BTRC (beta-transducin repeat containing E3 ubiquitin protein ligase)
- FGFR1 (fibroblast growth factor receptor 1)
- ST13 (ST13 Hsp70 interacting protein)
- CASP4 (caspase 4)
- ZER1 (zyg-11 related cell cycle regulator)
- CASP1 (caspase 1)
- THBS1 (thrombospondin 1)
- LRP1 (LDL receptor related protein 1)
- MS4A6A (membrane spanning 4-domains A6A)
- CHRNA4 (cholinergic receptor nicotinic alpha 4 subunit)
- MBOAT7 (membrane bound acylglycerophosphatidylinositol O-acyltransferase MBOAT7)
- SV2B (synaptic vesicle glycoprotein 2B)
- DNAJB4 (DnaJ heat shock protein family (Hsp40) member B4)
- HSPH1 (heat shock protein family H (Hsp110) member 1)
- SRD5A2 (steroid 5 alpha-reductase 2)
- PTPRN2 (protein tyrosine phosphatase receptor type N2)
- CDKN1C (cyclin dependent kinase inhibitor 1C)
- FCGR2A (Fc gamma receptor IIa)
- CRYBG2 (crystallin beta-gamma domain containing 2)
- HNRNPD (heterogeneous nuclear ribonucleoprotein D)

Decreased expression (99):
- ACP6 (acid phosphatase 6, lysophosphatidic)
- ADRB2 (adrenoceptor beta 2)
- ADTRP (androgen dependent TFPI regulating protein)
- AEN (apoptosis enhancing nuclease)
- AIRIM (AFG2 interacting ribosome maturation factor)
- ANKRD13C-DT (ANKRD13C divergent transcript)
- ARSB (arylsulfatase B)
- ASB13 (ankyrin repeat and SOCS box containing 13)
- BATF3 (basic leucine zipper ATF-like transcription factor 3)
- C1orf159 (chromosome 1 open reading frame 159)
- CAPN15 (calpain 15)
- CCDC86 (coiled-coil domain containing 86)
- CD69 (CD69 molecule)
- CDR2L (cerebellar degeneration related protein 2 like)
- CFAP44 (cilia and flagella associated protein 44)
- CGREF1 (cell growth regulator with EF-hand domain 1)
- CHAC1 (ChaC glutathione specific gamma-glutamylcyclotransferase 1)
- CHRNA10 (cholinergic receptor nicotinic alpha 10 subunit)
- CPNE7 (copine 7)
- CRELD1 (CRELD disulfide isomerase 1)
- CYP1B1 (cytochrome P450 family 1 subfamily B member 1)
- DDN (dendrin)
- DDX10 (DEAD-box helicase 10)
- DNAJC12 (DnaJ heat shock protein family (Hsp40) member C12)
- DUSP2 (dual specificity phosphatase 2)
- EEF1AKMT3 (EEF1A lysine methyltransferase 3)
- EEF2KMT (eukaryotic elongation factor 2 lysine methyltransferase)
- EGR1 (early growth response 1)
- ENO2 (enolase 2)
- EVA1B (eva-1 homolog B)
- FAM86B1 (family with sequence similarity 86 member B1 (gene/pseudogene))
- FHIT (fragile histidine triad diadenosine triphosphatase)
- FJX1 (four-jointed box kinase 1)
- FOXRED2 (FAD dependent oxidoreductase domain containing 2)
- GCH1 (GTP cyclohydrolase 1)
- GLCE (glucuronic acid epimerase)
- H1-6 (H1.6 linker histone, cluster member)
- HIVEP3 (HIVEP zinc finger 3)
- ID3 (inhibitor of DNA binding 3)
- IFIT2 (interferon induced protein with tetratricopeptide repeats 2)
- IGFBP4 (insulin like growth factor binding protein 4)
- INHBE (inhibin subunit beta E)
- KIF21B (kinesin family member 21B)
- KLK5 (kallikrein related peptidase 5)
- LINC00115 (long independently transcribed non-coding RNA 115)
- LPAR6 (lysophosphatidic acid receptor 6)
- LRP5 (LDL receptor related protein 5)
- LTB (lymphotoxin beta)
- MAGEF1 (MAGE family member F1)
- MAP3K14 (mitogen-activated protein kinase kinase kinase 14)
- MOCS3 (molybdenum cofactor synthesis 3)
- MOGS (mannosyl-oligosaccharide glucosidase)
- MPI (mannose phosphate isomerase)
- MRPL17 (mitochondrial ribosomal protein L17)
- MYC (MYC proto-oncogene, bHLH transcription factor)
- NCS1 (neuronal calcium sensor 1)
- NSUN6 (NOP2/Sun RNA methyltransferase 6)
- POLR1G (RNA polymerase I subunit G)
- PUS1 (pseudouridine synthase 1)
- RFTN1 (raftlin, lipid raft linker 1)
- RFXAP (regulatory factor X associated protein)
- RHOBTB2 (Rho related BTB domain containing 2)
- RPUSD2 (RNA pseudouridine synthase domain containing 2)
- RRP9 (ribosomal RNA processing 9, U3 small nucleolar RNA binding protein)
- RUSC2 (RUN and SH3 domain containing 2)
- SCRIB (scribble planar cell polarity protein)
- SETD6 (SET domain containing 6, protein lysine methyltransferase)
- SIGMAR1 (sigma receptor chaperone 1)
- SLC15A3 (solute carrier family 15 member 3)
- SLC1A5 (solute carrier family 1 member 5)
- SLC25A15 (solute carrier family 25 member 15)
- SLC25A32 (solute carrier family 25 member 32)
- SLC29A2 (solute carrier family 29 member 2)
- SLC39A14 (solute carrier family 39 member 14)
- SLC39A4 (solute carrier family 39 member 4)
- SMAD7 (SMAD family member 7)
- SOX12 (SRY-box transcription factor 12)
- SPIDR (scaffold protein involved in DNA repair)
- STC2 (stanniocalcin 2)
- STRA13
- SURF2 (surfeit 2)
- TEDC2 (tubulin epsilon and delta complex 2)
- TERT (telomerase reverse transcriptase)
- THEM6 (thioesterase superfamily member 6)
- TIMM50 (translocase of inner mitochondrial membrane 50)
- TIPARP (TCDD inducible poly(ADP-ribose) polymerase)
- TLCD3A (TLC domain containing 3A)
- TMEM177 (transmembrane protein 177)
- TMEM267 (transmembrane protein 267)
- TNF (tumor necrosis factor)
- TNFRSF21 (TNF receptor superfamily member 21)
- TRIB3 (tribbles pseudokinase 3)
- TSEN2 (tRNA splicing endonuclease subunit 2)
- TWNK (twinkle mtDNA helicase)
- UNG (uracil DNA glycosylase)
- XRCC3 (X-ray repair cross complementing 3)
- XYLT2 (xylosyltransferase 2)
- ZBED1 (zinc finger BED-type containing 1)
- ZNHIT2 (zinc finger HIT-type containing 2)
